Set: 5-Hydroxyflavone
Species: Homo sapiens
Database: Harmonizome dataset DeepCoverMOA Drug Mechanisms of Action
Link: https://pubchem.ncbi.nlm.nih.gov/compound/68112
Set type: drug perturbation
Association: gene-small molecule associations by differential expression of gene following small molecule perturbation
Measurement: protein expression by mass spectrometry

High expression (100):
CCDC112 GREB1 WDR20 PIWIL2 EPHA1 METTL22 KIAA1210 FBXL6 FGG KMT2B MT-CO1 SBSN FLCN ICMT FBXW2 COX11 ABCA13 UBE2D3 PUS7L GNB5 CDKN3 TSLIG3C NOP10 DES OMA1
ADCY10 MARCHF7 HNF4A SFI1 TICAM2 TMEM14C FKBP1A BSG FGA MT-ATP6 NIPA2 CEPT1 NIPSNAP1 NCKAP1L ZNF780A TRAIP RPUSD2 MORC4 ZNF76 DYNLT2B B2M ZNF3 RAD51B PWP1 USP11
B4GALT2 LBR COPS7A ARSD SUMO1 POLR1D PCTP BAIAP2 ZNRF2 ZNF197 RPA2 RGN XDH TMEM38B TMED3 GALNT5 COMMD2 NDOR1 SLC29A1 SNRPD1 ELOC DNAH6 WDR54 LYPLA1 BLTP2
NQO1 SLC41A1 MTERF1 PLD2 SLC41A3 MIER3 RPS21 YBX3 ADARB1 CENPV SEZ6L2 ZNRF1 POF1B ADAT1 ANTKMT ZNF302 NR2F1 RNF146 IFIH1 C11orf68 MKX ABCF1 TACO1 MRPL50 AP5M1

Low expression (98):
ECM1, GVINP1, PML, CD63, PLEKHA3, DNAJC30, LRP10, SLC25A21, GRID1, ADCY6, FANCC, RBMS1, JAK2, ZBTB12, COL13A1, SERINC1, PEF1, FBXL15, ATXN7L3, AGPAT2, DOP1A, LTBR, TMEM39A, USP27X, IGFN1,
GARRE1, IL13RA1, CRISPLD2, ELK1, IGF1R, CMC4, MIER2, TFAP2C, ABHD3, CNTRL, PRKCG, STARD4, SOX12, OGFOD2, TMEM183BP, S100A5, MTARC2, ABCD4, SUPT7L, HMGCR, FANCL, DOLPP1, MLLT6, CCDC57, ARMCX5,
MYL3, PLA2G12A, AHR, PROS1, C1orf174, CCND3, COL5A1, MCFD2, HYCC2, PTBP1, MTF1, RNF13, LRP1, TIMM17B, FASTKD1, ING4, SNCA, NDRG2, ARG2, RAD23A, ATF3, SAMD4A, NCOA4, HYAL2, LANCL3,
ATP9A, PHF13, LRP12, UNC13A, ACVR1B, IER3IP1, ALG3, TTC39C, RHBDD2, FRMPD1, TNFSF9, SYNE1, IL6ST, SPPL2A, ZNF616, ABTB1, TIAM2, MFGE8, TRIAP1, BBS7, UBE2G2, ATF1, EPN3
